Organism: Homo sapiens
Source: Enrichr library LINCS L1000 Chem Pert Consensus Sigs
Set type: genes differentially expressed after treatment with a drug or compound
Resource: https://maayanlab.cloud/sigcom-lincs/#/Download

Up-regulated or higher (245):
ABCG2 ACSL1 ACSL5 ADAMDEC1 ADGRG2 AHNAK ALDH1A2 ANGPTL4 ANO3 ANPEP APOB APRT ARCN1 ARG2 ARID1A ARL2 ARL4A ASRGL1 ASS1 ATP1B3 BAG3 C3 CA12 CAPNS1 CARM1
CCDC86 CCL19 CCL5 CD14 CD38 CD3D CDC42 CDCA4 CEACAM7 CEBPD CEP68 CHEK1 CITED2 CLCA4 CNBP CNPY3 COBLL1 COL4A6 CP CPM CRISP3 CRNN CRYAB CRYBG1 CST3
CTSC CXCL10 CXCL13 CXCL9 DDIT4 DEPTOR DHRS9 DKK1 DPYD E2F2 EEF1B2 EIF3M EIF5 EMC3 EML3 ENPP2 EPS8 ESPL1 FABP6 FAIM FAXDC2 FBXL14 FGF9 FGFR2 FHL1
FIS1 FKBP5 FOLR1 FOSB FSD1 FXYD2 FYB1 GALNT14 GATAD2A GDI2 GIMAP6 GNA11 GNAS GPD1L GPX3 GRB14 GSE1 GSPT1 GYG1 HMGA1 HOMER2 HPRT1 HSD11B2 IARS2 ID1
IDO1 IGFBP2 IL17RA IL18 IL27RA IL6R INPP5A ITGA3 ITGA4 ITIH5 ITPR1 JADE1 JADE2 KYNU LAT2 LDOC1 LGALS2 LGALS3 LMO2 LYZ MAOA MAOB MAZ MCL1 MEPCE
MGAM MGLL MINDY1 MMP7 MS4A3 MS4A4A MT1F MT1G MT1H MT1M MT1X MXI1 NCAM1 NDRG1 NFKBIA NOL3 NOP16 NOP56 NR1H3 NR2F2 NR3C1 NRP1 OPN3 PAM PCNT
PDE10A PDK4 PDLIM1 PITPNC1 PITX1 PLAAT1 PLAC8 PLBD1 PLCB1 PLIN2 PLXND1 PODXL POGLUT1 POLR2I PPM1H PRKCD PROM1 PTPRM RAB5C RAD23B RAF1 RARRES1 RASGRP1 RASSF4 RCAN2
RCN1 REG1A RETREG1 RGS2 RGS5 RHCG RIPOR2 RNF130 RRP1B RRP8 RRS1 S100A10 S100A8 S100A9 SCML1 SERPINA1 SERPINB1 SERPINB6 SF3B3 SGK1 SI SIAH2 SINHCAF SLC1A5 SLC26A3
SLC37A4 SLC39A4 SLC3A1 SLC5A6 SLC6A14 SLCO2A1 SMC1A SMYD2 SNX13 SPINK5 SPINT2 STC1 STEAP3 STK39 STN1 STXBP2 TADA3 TATDN2 TBL1X TFEC TFPI TFPI2 TGFA TGFB1 THAP11
TMC5 TMEM109 TMEM164 TMEM243 TMEM43 TNS1 TNS2 TOR1A TP53I3 TRIM8 TSC22D2 TSC22D3 UCP2 VAMP8 VNN1 WDR74 ZBTB16 ZDHHC6 ZFP36 ZNF239

Down-regulated or lower (248):
SULF1, COX7A1, RAMP1, ALDH1A3, DDAH1, S100A2, ITPRID2, RUNX1, DIPK1A, CDK14, RAP1GAP, COL10A1, PBX1, QKI, EGR3, SPP1, GMFB, PIP, PLAU, ISG15, EIF1AY, COX7A2, MAP7, CXCL1, INHBA,
COL5A2, CTSK, PAWR, LIPG, SLC2A10, CRY1, BBOX1, IFIT1, SMAD2, COL16A1, PSAT1, MYBPC1, SFRP4, TUFT1, HSPA13, ITGAV, MYH10, DHRS2, PTPRD, KLK10, HOPX, LIMA1, FAP, SORD, SLC7A11,
DCLK1, HSDL2, KRT14, LGALS4, XYLT1, CX3CR1, KLK5, FUT8, SLC12A2, CCND2, PDE4B, ZFPM2, ASPN, SERHL2, DDX3Y, GPRC5B, PNPLA3, TCF12, COL14A1, BHLHE41, ENOPH1, VCAM1, KRAS, CCN2, SPON1,
PTH2R, NEFH, EPN2, DACT1, DPYSL3, DDR2, TFF3, ACKR3, HSD17B6, GPX2, SPARC, MCUR1, CTSV, SCUBE2, TWIST1, SRPX2, SPRR2B, MTUS1, ZMYM2, CD55, PPBP, MYO6, UCHL1, ETNPPL, MMP11,
TPD52, CLEC2B, NAP1L3, PTPRZ1, MFAP2, IGFBP3, PXDN, SQSTM1, SELE, CALML5, IER3, CYP1B1, MX1, TRIP6, TMEM45A, PAPSS2, MKNK1, FKBP11, AQP4, FADS2, AEBP1, IFI6, GDF15, ISLR, GREM1,
ST6GALNAC5, INSIG1, MFAP5, MID1, TCN1, LRRN3, KRT17, CST6, RPS4Y1, ADAM9, DNAJA3, ANO1, ID4, SCGB2A2, MMP13, HEPH, IL1A, THBS4, DCN, SERPINE2, EGR2, NTRK2, CILP, NID2, FLG,
THBS2, PPP2R5E, PPIF, CPA3, EIF5A, NMI, RABAC1, KDM5D, ALOX5, FABP7, PGRMC1, AMDHD2, GALNT1, CDH11, LMO3, GRP, GATA6, TNFAIP6, TAGLN, NTM, SERPINB5, PDGFRL, IGF1R, FBN1, GAS1,
MBNL2, MACF1, CEMIP, SPINK1, BEX1, FDFT1, HERC5, CDKN1B, TGFBI, OAS1, ADO, TXNDC9, RAC2, TRPM4, OLFM1, IFI27, EPYC, MPDZ, RABGAP1L, FBN2, MAGED1, NEBL, GJA1, ACSBG1, ZFYVE16,
HS3ST2, CD9, MBOAT2, COL11A1, THBS1, BGN, VSNL1, KCNE4, LHFPL6, COL5A1, IRF7, ADD3, DSC1, MCOLN1, FEZ1, DNAJB4, RAB15, COMP, FST, RPA3, HMGCS2, ENPP1, WASL, HTRA1, SOX9,
SERPINB2, EGR1, COL3A1, MARCKSL1, TYRP1, PLSCR4, NUP85, CTSL, MMP10, FMOD, AK1, POSTN, CNN3, MRPS30, RCBTB1, NCALD, C1QTNF3, ARHGAP29, S100P, LRRC15, HMGCS1, CD83, GSTA4

Gene set: Alclometasone
